Organism: Homo sapiens
Source: Harmonizome dataset CMAP Signatures of Differentially Expressed Genes for Small Molecules
Set type: small molecule perturbation
Association: gene-small molecule associations by differential expression of gene following small molecule perturbation
Measurement: gene expression by microarray

Increased expression (98):
- IFIT3 (interferon induced protein with tetratricopeptide repeats 3)
- ATP8B2 (ATPase phospholipid transporting 8B2)
- NPR2 (natriuretic peptide receptor 2)
- CCNP (cyclin P)
- CIDEB (cell death inducing DFFA like effector b)
- SULT1B1 (sulfotransferase family 1B member 1)
- BMP10 (bone morphogenetic protein 10)
- DAZL (deleted in azoospermia like)
- CFTR (CF transmembrane conductance regulator)
- SH3BP2 (SH3 domain binding protein 2)
- BAIAP3 (BAI1 associated protein 3)
- IL18RAP (interleukin 18 receptor accessory protein)
- CALCRL (calcitonin receptor like receptor)
- OR10H1 (olfactory receptor family 10 subfamily H member 1)
- MARK1 (microtubule affinity regulating kinase 1)
- SNTG1 (syntrophin gamma 1)
- HOXB7 (homeobox B7)
- PTK2B (protein tyrosine kinase 2 beta)
- C1orf54 (chromosome 1 open reading frame 54)
- AMOT (angiomotin)
- IGKV1D-13 (immunoglobulin kappa variable 1D-13)
- CASP10 (caspase 10)
- DENND3 (DENN domain containing 3)
- LZTR1 (leucine zipper like post translational regulator 1)
- COL4A3 (collagen type IV alpha 3 chain)
- EPS8L3 (EPS8 signaling adaptor L3)
- PDCD1 (programmed cell death 1)
- ZSCAN26 (zinc finger and SCAN domain containing 26)
- MAPK3 (mitogen-activated protein kinase 3)
- TTR (transthyretin)
- IGF1 (insulin like growth factor 1)
- RARG (retinoic acid receptor gamma)
- ATP1B2 (ATPase Na+/K+ transporting subunit beta 2)
- PRKACG (protein kinase cAMP-activated catalytic subunit gamma)
- BNIP1 (BCL2 interacting protein 1)
- GDF5 (growth differentiation factor 5)
- SLC17A7 (solute carrier family 17 member 7)
- CAMK1D (calcium/calmodulin dependent protein kinase ID)
- IL6R (interleukin 6 receptor)
- CFAP70 (cilia and flagella associated protein 70)
- P2RX1 (purinergic receptor P2X 1)
- SPRY2 (sprouty RTK signaling antagonist 2)
- PHF24 (PHD finger protein 24)
- SSTR4 (somatostatin receptor 4)
- LRRN3 (leucine rich repeat neuronal 3)
- PRORP (protein only RNase P catalytic subunit)
- TCP10L3 (t-complex 10 like 3 (pseudogene))
- CLIP2 (CAP-Gly domain containing linker protein 2)
- ELAC2 (elaC ribonuclease Z 2)
- ACAA2 (acetyl-CoA acyltransferase 2)
- SLC25A4 (solute carrier family 25 member 4)
- CFAP46 (cilia and flagella associated protein 46)
- IRF8 (interferon regulatory factor 8)
- TTN (titin)
- LUZP1 (leucine zipper protein 1)
- TNFRSF21 (TNF receptor superfamily member 21)
- TLN2 (talin 2)
- RNASE1 (ribonuclease A family member 1, pancreatic)
- HMOX2 (heme oxygenase 2)
- PDE1C (phosphodiesterase 1C)
- WDR19 (WD repeat domain 19)
- LTBP4 (latent transforming growth factor beta binding protein 4)
- TCHH (trichohyalin)
- TCF7 (transcription factor 7)
- CACNB1 (calcium voltage-gated channel auxiliary subunit beta 1)
- HOXD1 (homeobox D1)
- LINC00574 (long independently transcribed non-coding RNA 574)
- MAP4K1 (mitogen-activated protein kinase kinase kinase kinase 1)
- AVIL (advillin)
- BCL6 (BCL6 transcription repressor)
- CLEC10A (C-type lectin domain containing 10A)
- EDNRA (endothelin receptor type A)
- KLHL18 (kelch like family member 18)
- OAS2 (2'-5'-oligoadenylate synthetase 2)
- VDR (vitamin D receptor)
- NCKIPSD (NCK interacting protein with SH3 domain)
- HNF4A (hepatocyte nuclear factor 4 alpha)
- PRSS53 (serine protease 53)
- APOC1 (apolipoprotein C1)
- GNAO1 (G protein subunit alpha o1)
- RAC2 (Rac family small GTPase 2)
- KIR2DL4 (killer cell immunoglobulin like receptor, two Ig domains and long cytoplasmic tail 4)
- SPN (sialophorin)
- SCGB1A1 (secretoglobin family 1A member 1)
- AP3S2 (adaptor related protein complex 3 subunit sigma 2)
- KANK1 (KN motif and ankyrin repeat domains 1)
- SP100 (SP100 nuclear body protein)
- SRSF1 (serine and arginine rich splicing factor 1)
- MID1 (midline 1)
- TNXB (tenascin XB)
- LENEP (lens epithelial protein)
- MTERF4 (mitochondrial transcription termination factor 4)
- IKZF1 (IKAROS family zinc finger 1)
- PRPF18 (pre-mRNA processing factor 18)
- TP63 (tumor protein p63)
- FGFBP1 (fibroblast growth factor binding protein 1)
- HRH1 (histamine receptor H1)
- EIF4E2 (eukaryotic translation initiation factor 4E family member 2)

Decreased expression (98):
- ALOX5AP (arachidonate 5-lipoxygenase activating protein)
- ANKFY1 (ankyrin repeat and FYVE domain containing 1)
- ANKZF1 (ankyrin repeat and zinc finger peptidyl tRNA hydrolase 1)
- ARHGEF10L (Rho guanine nucleotide exchange factor 10 like)
- ARRB2 (arrestin beta 2)
- ASAP1 (ArfGAP with SH3 domain, ankyrin repeat and PH domain 1)
- ASAP1-IT1 (ASAP1 intronic transcript 1)
- B3GAT3 (beta-1,3-glucuronyltransferase 3)
- CCDC85C (coiled-coil domain containing 85C)
- CCS (copper chaperone for superoxide dismutase)
- CD101 (CD101 molecule)
- CD8A (CD8 subunit alpha)
- CDK5RAP2 (CDK5 regulatory subunit associated protein 2)
- CEP192 (centrosomal protein 192)
- CFD (complement factor D)
- CHAF1B (chromatin assembly factor 1 subunit B)
- CHRM4 (cholinergic receptor muscarinic 4)
- CLBA1 (clathrin binding box of aftiphilin containing 1)
- CLDN15 (claudin 15)
- COBL (cordon-bleu WH2 repeat protein)
- COL4A5 (collagen type IV alpha 5 chain)
- COPS7B (COP9 signalosome subunit 7B)
- CST8 (cystatin 8)
- DCP1A (decapping mRNA 1A)
- DGKD (diacylglycerol kinase delta)
- DHDDS (dehydrodolichyl diphosphate synthase subunit)
- DHRS7B (dehydrogenase/reductase 7B)
- DHX38 (DEAH-box helicase 38)
- DIXDC1 (DIX domain containing 1)
- DLK2 (delta like non-canonical Notch ligand 2)
- DNAJB14 (DnaJ heat shock protein family (Hsp40) member B14)
- DOC2B (double C2 domain beta)
- ECE2 (endothelin converting enzyme 2)
- EPHA4 (EPH receptor A4)
- EPN1 (epsin 1)
- ERCC4 (ERCC excision repair 4, endonuclease catalytic subunit)
- FANCF (FA complementation group F)
- FBXO31 (F-box protein 31)
- FOXC1 (forkhead box C1)
- FSD1 (fibronectin type III and SPRY domain containing 1)
- GAB2 (GRB2 associated binding protein 2)
- GNAI2 (G protein subunit alpha i2)
- GNL1 (G protein nucleolar 1)
- GPATCH1 (G-patch domain containing 1)
- GUSBP3 (GUSB pseudogene 3)
- H3C8 (H3 clustered histone 8)
- IKZF5 (IKAROS family zinc finger 5)
- IL15RA (interleukin 15 receptor subunit alpha)
- IL19 (interleukin 19)
- JOSD1 (Josephin domain containing 1)
- KLHL28 (kelch like family member 28)
- KLHL3 (kelch like family member 3)
- LINC00652 (long independently transcribed non-coding RNA 652)
- MAGOHB (mago homolog B, exon junction complex subunit)
- MED9 (mediator complex subunit 9)
- METTL2B (methyltransferase 2B, tRNA N3-cytidine)
- MT1HL1 (metallothionein 1H like 1)
- MT1X (metallothionein 1X)
- MVD (mevalonate diphosphate decarboxylase)
- NLRX1 (NLR family member X1)
- NRGN (neurogranin)
- NRSN2 (neurensin 2)
- OAS3 (2'-5'-oligoadenylate synthetase 3)
- OR7A17 (olfactory receptor family 7 subfamily A member 17)
- PDZK1IP1 (PDZK1 interacting protein 1)
- PER3 (period circadian regulator 3)
- PHF21A (PHD finger protein 21A)
- PIGR (polymeric immunoglobulin receptor)
- PIN1 (peptidylprolyl cis/trans isomerase, NIMA-interacting 1)
- PLD2 (phospholipase D2)
- POLA2 (DNA polymerase alpha 2, accessory subunit)
- POMT2 (protein O-mannosyltransferase 2)
- PTTG3P (pituitary tumor-transforming 3, pseudogene)
- QTRT1 (queuine tRNA-ribosyltransferase catalytic subunit 1)
- QTRT2 (queuine tRNA-ribosyltransferase accessory subunit 2)
- RGL1 (ral guanine nucleotide dissociation stimulator like 1)
- RIN1 (Ras and Rab interactor 1)
- RNF39 (ring finger protein 39)
- SIL1 (SIL1 nucleotide exchange factor)
- SLC2A6 (solute carrier family 2 member 6)
- SNORA21 (small nucleolar RNA, H/ACA box 21)
- SNX6 (sorting nexin 6)
- SPMAP2 (sperm microtubule associated protein 2)
- STAC (SH3 and cysteine rich domain)
- SUSD4 (sushi domain containing 4)
- SUZ12P1 (SUZ12 pseudogene 1)
- TCEA2 (transcription elongation factor A2)
- TCP11 (t-complex 11)
- THOC1 (THO complex subunit 1)
- TRAF2 (TNF receptor associated factor 2)
- TSPYL2 (TSPY like 2)
- UBIAD1 (UbiA prenyltransferase domain containing 1)
- UNC93B1 (unc-93B1 regulator of TLR signaling)
- XRCC1 (X-ray repair cross complementing 1)
- ZFR2 (zinc finger RNA binding protein 2)
- ZFYVE16 (zinc finger FYVE-type containing 16)
- ZNF286A (zinc finger protein 286A)
- ZNF574 (zinc finger protein 574)

Gene set: tetraethylenepentamine-574
